# CPC002 VCAP 24H-norethindrone-10.0

Organism: Homo sapiens
Source: Enrichr library LINCS L1000 Chem Pert
Set type: genes differentially expressed after treatment with a drug or compound
Resource: https://clue.io/

Up-regulated or higher (128):
- ADCYAP1 (adenylate cyclase activating polypeptide 1)
- ME2 (malic enzyme 2)
- KCNK5 (potassium two pore domain channel subfamily K member 5)
- MOG (myelin oligodendrocyte glycoprotein)
- ATF7IP (activating transcription factor 7 interacting protein)
- SNAP25 (synaptosome associated protein 25)
- PRCP (prolylcarboxypeptidase)
- LOC145678
- ABCC8 (ATP binding cassette subfamily C member 8)
- ARHGAP35 (Rho GTPase activating protein 35)
- CCND2 (cyclin D2)
- HLF (HLF transcription factor, PAR bZIP family member)
- NEUROG3 (neurogenin 3)
- AKR1B1 (aldo-keto reductase family 1 member B)
- SHTN1 (shootin 1)
- HEXA (hexosaminidase subunit alpha)
- ZWINT (ZW10 interacting kinetochore protein)
- BCL6 (BCL6 transcription repressor)
- CDC14A (cell division cycle 14A)
- DYNLL1 (dynein light chain LC8-type 1)
- CD84 (CD84 molecule)
- KDM4C (lysine demethylase 4C)
- APOE (apolipoprotein E)
- ABCC6 (ATP binding cassette subfamily C member 6)
- MPP3 (MAGUK p55 scaffold protein 3)
- ARHGEF3 (Rho guanine nucleotide exchange factor 3)
- WSB1 (WD repeat and SOCS box containing 1)
- JPT2 (Jupiter microtubule associated homolog 2)
- IL16 (interleukin 16)
- ATP2A2 (ATPase sarcoplasmic/endoplasmic reticulum Ca2+ transporting 2)
- DDIT4 (DNA damage inducible transcript 4)
- FZD1 (frizzled class receptor 1)
- RAD50 (RAD50 double strand break repair protein)
- SIRT3 (sirtuin 3)
- AAGAB (alpha and gamma adaptin binding protein)
- KATNA1 (katanin catalytic subunit A1)
- KLHL20 (kelch like family member 20)
- AGK (acylglycerol kinase)
- EPN2 (epsin 2)
- HRH3 (histamine receptor H3)
- CALM1 (calmodulin 1)
- ATP2B1 (ATPase plasma membrane Ca2+ transporting 1)
- BBX (BBX high mobility group box domain containing)
- SYNE2 (spectrin repeat containing nuclear envelope protein 2)
- NPRL3 (NPR3 like, GATOR1 complex subunit)
- DCTN5 (dynactin subunit 5)
- HSD17B6 (hydroxysteroid 17-beta dehydrogenase 6)
- SOS2 (SOS Ras/Rho guanine nucleotide exchange factor 2)
- PPP2R3C (protein phosphatase 2 regulatory subunit B''gamma)
- ARID5B (AT-rich interaction domain 5B)
- ZWILCH (zwilch kinetochore protein)
- CIB2 (calcium and integrin binding family member 2)
- REX1BD (required for excision 1-B domain containing)
- C11orf71 (chromosome 11 open reading frame 71)
- ZC3H7B (zinc finger CCCH-type containing 7B)
- CLCNKB (chloride voltage-gated channel Kb)
- TLX2 (T cell leukemia homeobox 2)
- ADH5 (alcohol dehydrogenase 5 (class III), chi polypeptide)
- LAP3 (leucine aminopeptidase 3)
- EDEM3 (ER degradation enhancing alpha-mannosidase like protein 3)
- DGKE (diacylglycerol kinase epsilon)
- PKIG (cAMP-dependent protein kinase inhibitor gamma)
- INVS (inversin)
- ZXDB (zinc finger X-linked duplicated B)
- AMDHD2 (amidohydrolase domain containing 2)
- MARS1 (methionyl-tRNA synthetase 1)
- ALOX5AP (arachidonate 5-lipoxygenase activating protein)
- CCR1 (C-C motif chemokine receptor 1)
- TIMM44 (translocase of inner mitochondrial membrane 44)
- BRD3OS (BRD3 opposite strand)
- HTRA1 (HtrA serine peptidase 1)
- CASP6 (caspase 6)
- ARHGAP12 (Rho GTPase activating protein 12)
- PTPN2 (protein tyrosine phosphatase non-receptor type 2)
- UBE2J1 (ubiquitin conjugating enzyme E2 J1)
- TRAPPC6A (trafficking protein particle complex subunit 6A)
- ERG (ETS transcription factor ERG)
- AKR1C2 (aldo-keto reductase family 1 member C2)
- C12orf43 (chromosome 12 open reading frame 43)
- ARHGEF17 (Rho guanine nucleotide exchange factor 17)
- IFNA2 (interferon alpha 2)
- DNMT3L (DNA methyltransferase 3 like)
- TBC1D1 (TBC1 domain family member 1)
- PROS1 (protein S)
- CHEK1 (checkpoint kinase 1)
- BAZ2A (bromodomain adjacent to zinc finger domain 2A)
- PROM1 (prominin 1)
- ZNF132 (zinc finger protein 132)
- PTGES (prostaglandin E synthase)
- CST8 (cystatin 8)
- CFH (complement factor H)
- DCUN1D4 (defective in cullin neddylation 1 domain containing 4)
- CENPS (centromere protein S)
- HNRNPUL1 (heterogeneous nuclear ribonucleoprotein U like 1)
- ATRX (ATRX chromatin remodeler)
- EZH1 (enhancer of zeste 1 polycomb repressive complex 2 subunit)
- COL4A3 (collagen type IV alpha 3 chain)
- CCL18 (C-C motif chemokine ligand 18)
- BABAM2 (BRISC and BRCA1 A complex member 2)
- ARFGAP2 (ARF GTPase activating protein 2)
- CA14 (carbonic anhydrase 14)
- COL6A3 (collagen type VI alpha 3 chain)
- ADO (2-aminoethanethiol dioxygenase)
- PLS1 (plastin 1)
- NUP210 (nucleoporin 210)
- ZXDC (ZXD family zinc finger C)
- ZMIZ1 (zinc finger MIZ-type containing 1)
- NOX4 (NADPH oxidase 4)
- RNF34 (ring finger protein 34)
- CEBPD (CCAAT enhancer binding protein delta)
- MNAT1 (MNAT1 component of CDK activating kinase)
- CCDC144A (coiled-coil domain containing 144A)
- RAB11B (RAB11B, member RAS oncogene family)
- OR2B2 (olfactory receptor family 2 subfamily B member 2)
- BAIAP2 (BAR/IMD domain containing adaptor protein 2)
- TMEM156 (transmembrane protein 156)
- AHSP (alpha hemoglobin stabilizing protein)
- CFLAR (CASP8 and FADD like apoptosis regulator)
- GRM4 (glutamate metabotropic receptor 4)
- ATP2C1 (ATPase secretory pathway Ca2+ transporting 1)
- ACSBG1 (acyl-CoA synthetase bubblegum family member 1)
- CLEC16A (C-type lectin domain containing 16A)
- HPRT1 (hypoxanthine phosphoribosyltransferase 1)
- P2RY13 (purinergic receptor P2Y13)
- DPM2 (dolichyl-phosphate mannosyltransferase subunit 2, regulatory)
- APBB2 (amyloid beta precursor protein binding family B member 2)
- NFIL3 (nuclear factor, interleukin 3 regulated)
- HACL2 (2-hydroxyacyl-CoA lyase 2)

Down-regulated or lower (197):
ABHD2, ACOT13, ACTB, ACTR5, ADAMTS7, ADGRA2, ADGRE3, ADM, ADRB2, AEBP1, AGL, AKT1, ALAD, ALDH18A1, AMH, ANKRD36BP2, ANO10, AP1S1, APAF1, ARAP2, ARAP3, ARF1, ARFGEF2, ARHGAP26, ARHGEF10,
ARIH2, ARL1, ARMC8, ARMCX5, ARSD, ATG4B, ATN1, ATP5MJ, ATP6AP2, ATP6V0A1, ATP6V0A2, AVL9, BACH1, BAD, BCL6, BLOC1S1, BMP5, BSPRY, BTF3P11, BTN3A1, C6, C6orf62, CACFD1, CALU, CASP10,
CCNC, CCNH, CCPG1, CD164, CD33, CD47, CD6, CD84, CD86, CDH18, CDKL5, CDKN2D, CES3, CHD3, CHD9, CHKB, CHML, CIAO3, CLDN9, CLK4, CNGB3, CNOT4, COA1, COBLL1, COL4A6,
COL5A1, COMMD4, CRISP3, CRK, CRY2, CRYBB1, CTTN, DAXX, DBN1, DCAKD, DEGS1, DENR, DLGAP1, DPY19L2P2, DRD2, DSP, DTNA, DUSP3, EED, EFCAB14, EFHC1, EGFR, EHD2, EIF4G1, ELF5,
ELK4, ERAP1, ESRRA, EXOSC4, FERMT2, FLNB, FOLH1, FRAT1, FRAT2, FUBP1, GABRG2, GABRR2, GALR3, GAS6, GDF2, GFI1B, GK, GMIP, GNL3L, GNPDA1, GPATCH3, GPLD1, GPX1, GRID2, GRK3,
GTPBP4, GUCA2B, GUCY1A2, H2AC4, H2AZ2, HGF, HLA-DPA1, HLA-DRA, HMGCS1, HNRNPC, HNRNPL, HSPA1A, IL1B, IL27RA, INPP1, ITGB5, JMJD6, KDELR2, KHDC4, KIF14, KRT10, KRTAP2-4, LAGE3, LBP, LINC00652,
LPGAT1, LSR, MYL9, NALF2, NFIB, NOLC1, NPEPL1, NREP, NUS1P3, OPLAH, OXCT1, PIP4K2B, PLEKHH3, PLXNA1, PRKACA, PSME2, PSMG1, PTPN21, PTPRK, RASA1, RECK, REEP4, REEP5, RPA1, RPL39L,
RREB1, RRP12, RXYLT1, SATB1, SHB, SMNDC1, SNCA, SPTAN1, SSTR3, STAT5B, TAF6, TEAD3, TGFBR2, TOR1A, TRAM2, TRAPPC13, TSLIG2, UBE3B, WASF3, ZC2HC1C, ZSCAN12, ZSCAN16
